# Cell-essential genes in P31/FUJ

Organism: Homo sapiens
Source: BioGRID ORCS
Library: Focused Ras Synthetic Lethal Human CRISPR Knockout Library (CRISPRn, knockout, Cas9)
Format: Pool, negative selection
Genes scored: 18663
Analysis: Log2 Fold Change (L2FC)
Hit criterion: Score.1 (CRISPR Score (CS)) < -1.0
Study: Wang T (2017), PMID 28162770

The Wang et al., 2017 library contains the Wang et al., 2015 library + a sub-library targeting 497 additional protein-coding genes

Hits (2308):
RPS3A, PTPMT1, TXNL4A, RPL8, NELFB, TRMT112, CDC45, DNM2, GPN2, YARS2, HARS1, RPL15, CDIPT, GMPPB, NSMCE3, VARS1, MCL1, GINS2, EXOSC6, RCC1, SSU72, DPAGT1, RPL23A, MVD, PRPF8,
PRMT5, FAM50A, TONSL, DBR1, RPL38, RRM2, PFAS, MYC, CFAP298, HSPE1, DTYMK, MRPL41, HSPA5, CCT3, PUF60, RUVBL1, TBCC, RPTOR, WDR74, DDOST, SPAST, PMVK, PRIM2, DDI2, TARS1,
SRSF2, DDX56, RPL9, IMP3, HSPA9, XPO1, PSMG3, POLR2L, RUVBL2, ATP5F1D, CTU2, LRR1, PLK1, SF3B3, PPAT, POLR3H, UTP23, EIF3G, PELP1, ATP2A2, CDK6, SF3A1, TRMT61A, PRPF38B, WDR75,
POLR2J3, UMPS, EIF3C, RFC3, EIF2B3, ATP6V0C, HNRNPH1, EIF3CL, POLE2, EIF4A3, MRPS6, PES1, RNGTT, EXOSC4, GOLGA6L1, BYSL, CTAGE8, DHODH, EFTUD2, YARS1, NCAPD2, CCT2, RPS13, SMC3, RRM1,
RACK1, DHFR, ATIC, H3C13, EIF2S1, KIF11, ADSL, HMGCR, KPNB1, TUBB, ESPL1, FARSA, DYNC1H1, VCP, POLD2, TSR2, EMG1, TICRR, USP39, DDX23, RPL10, RABGGTA, TIMELESS, RPS19, RFC2,
EIF6, RAN, PRPF19, RPP21, PRMT1, MED1, RPL37A, SMC1A, SRSF1, UTP20, RPL37, RPL18, ACTB, MARS2, MRPS25, NDOR1, POLR2J, SUPT5H, VPS25, WDR77, SMG5, DNAJC17, AIRIM, RPL13, SUPV3L1,
DDX19A, INTS3, UHRF1, CDC16, GTF3C1, WDR18, WNK1, IARS1, VPS28, RPL5, UROD, MAK16, USP5, ENO1, UFSP2, EIF5, EIF3D, NUP160, WDR4, POLR2A, RPS12, CIAO2B, BUD23, CAD, MCM7,
RFC5, GET4, RPS10, POLE, DCAF1, CLNS1A, UBA1, PSMB4, UPF2, EARS2, CYCS, PPA2, FARS2, SMU1, CCT5, CHMP6, TAFAZZIN, NAA25, PWP1, DDX54, NUP85, RPS8, DUT, WDR55, TP53RK,
ATP6V1A, POLR1B, LUC7L3, CHMP4B, CTPS1, PPCDC, YRDC, DDX21, SDHB, HMGB1, NUP43, RPL32, SNRPD3, DNAJC9, DKC1, HSD17B10, SNRPF, BUB3, PCNA, MCMBP, MRPL20, TPI1, HSPA8, WDR3, POLR1F,
CIAO1, RPL36, YTHDC1, U2AF2, QARS1, FPGS, POLR2J2, DHX33, GPS1, TERF2, RAD51, RPS28, EEF2, HEATR1, ATP6V1F, GFPT1, POLR2B, DHDDS, ELP3, MYH9, MASTL, RBM14, RBM14-RBM4, MICOS10, ATP6AP1,
ERCC2, SMC2, RFT1, NHP2, MED30, CCT4, GPN3, CDK1, GNB1L, UPF1, COX17, SEC13, ZNG1C, ZNG1E, CFL1, MAD2L2, RAD9A, DDX20, MED17, PSMC3, CYC1, POLG2, ABCB7, FARSB, RPL12,
PPP6C, MCM5, RPL10A, OGDH, PIK3R5, DAD1, DARS1, PPP1CB, RPS15, MED12, TBC1D3, RBM19, TUBGCP2, ABCF1, LARS2, SARS1, ZNHIT2, RPS3, RPSA, RPS9, ARL2, AFG2B, CPSF1, CIAO3, PHF5A,
TBC1D3F, RARS1, MTHFD1, POLA2, NLE1, ALG2, ECD, POLR2C, GART, DDX49, RNPC3, CDC20, EIF5B, MRPL21, KRI1, FBXW11, GUK1, FEN1, FNTB, NUBP1, OSBP, EEF1A1, DNM1L, EIF4G1, LAS1L,
PRPF4, POLA1, RPS2, PSMA1, EIF2S2, RAD51D, RPS6, POLR3C, NUP62, RPA1, UFC1, ULK3, METTL16, PGK1, PPP4C, RABGGTB, CLP1, GRPEL1, RPS14, CCT7, NSMCE1, NOP2, PAK1IP1, GFER, UTP14A,
PKM, VMA22, EPRS1, CDS2, RPL35A, SF3A2, UBE2M, GEMIN5, PMF1, NOM1, NDC80, ATP6V0B, PSMA6, GTF3A, XRCC3, POLR2I, TARS2, GTPBP4, MCM2, PRPF6, SNRPE, RHOA, CARS1, ATP6V1B2, CDK9,
KARS1, WDR43, PFDN6, ZBTB11, KDELR1, TTI1, SNRNP25, RPS7, NOC4L, NUP214, POLR1C, ATP5F1B, HSD17B12, RPS23, RPAP1, HINFP, VARS2, MMS19, RAD21, URB2, RPL3, HDAC3, HNRNPU, PRIM1, WDR12,
SPC24, NAT10, UQCRC2, SRBD1, NRDE2, PHB1, MRPL57, TRAPPC11, MARS1, UTP4, GTF2B, TRRAP, AQR, DNAJA3, NVL, PGD, TFRC, SDHA, CDC123, DAP3, HUS1, NOP58, TANGO6, PDCL, POLR3A,
TSLIG1, MCM3, MED11, TAMM41, PSMA7, DDX46, ELAC2, TSEN54, UQCRC1, ADSS2, MED16, DOLK, NAMPT, NCBP2, CAPZB, PGS1, WARS1, CEBPZ, PSMD11, RPL23, CDCA8, SEPSECS, MYB, GOLGA6L4, USO1,
PREB, GAPDH, GTF2H2C_2, NCAPH, TWNK, CHD4, CCT8, SF1, SNRNP200, ANAPC11, EXOSC10, IARS2, EIF2S3, NUDCD3, WDR5, LTO1, EIF3I, RPS16, SOD2, SNAPC4, SNAPC5, TRAPPC5, GSPT1, LTV1, IPO9,
UBA3, EIF4A1, NUDC, ELP5, SYVN1, CARS2, HSCB, DOHH, SEPHS2, TRNT1, SHQ1, TBC1D3C, HUWE1, CUL1, RPS17, SMG7, TIMM10, MRPS16, PRPF31, SNRPD1, MRPS18B, MRPS22, SEC22B, DDX1, DNMT1,
PSMD14, PRELID1, NUP133, RBM25, TTC27, PWP2, TRAPPC1, CCT6A, SMG1, ANAPC5, RPL35, DCTN5, IMPDH2, LSM2, SAE1, DHX37, EIF2B4, PYROXD1, ROMO1, RPL6, CHAF1A, MED19, AK2, EMC7, TBC1D3B,
WEE1, PIK3C3, RBM17, FDPS, NOL6, RPLP0, MTPAP, UTP3, VDAC2, TMX2, CEBPA, EIF2B2, CDT1, RPN1, RPL14, CDC73, DCPS, MRPS27, HCFC1, PSMB3, UTP6, POLR1H, BRF2, PGM3, MRPL37,
NUP205, WASHC1, NPIPA1, SLC7A6OS, RPS15A, LENG8, GARS1, ISCU, TBCD, ALG1, GMPS, SEC61A1, DIMT1, RBM39, IMP4, NOL9, INTS9, POLR1A, DDX51, PNISR, GINS3, ORC3, COPS5, SNIP1, NRF1,
COPE, HMGCS1, DIS3, SF3B5, MRPL44, NOP16, CTC1, MRPS11, GNG5, RPL11, EEFSEC, DNLZ, SCAF1, TAF6, ZNG1F, RCL1, ANAPC2, GTF2H3, H2BC13, DHX15, SLC20A1, RBX1, GOLGA8N, SNRPG, EIF3B,
CENPM, MRPL43, TOMM22, LIAS, UBA5, MRPL38, VAC14, WAPL, QRSL1, NARS1, WDR33, RRS1, WDR46, COX4I1, SBNO1, PPIL2, AFG2A, ZWINT, MIPEP, COASY, THOC2, SKIC8, EIF5A, NCAPG2, GLRX5,
RPS4X, FAU, MDN1, NUP93, UBL5, EXOSC7, ECT2, NOB1, AHCY, DONSON, OSGEP, SACM1L, FDXR, SRP9, COPZ1, NOP10, EXOC3, RAE1, VMA12, CBFB, POP5, CENPA, MRPL17, MTG1, ATP6AP2,
CSNK2B, SMARCB1, PET117, PSMD3, TOP1, TTI2, POLG, HYOU1, AARS1, TPT1, MAD1L1, TOP2A, PCBP1, SPATA31A7, GET1, MYBBP1A, GATB, KIN, ARCN1, PLRG1, COA7, GCLC, POLR3K, ETF1, KDSR,
PMPCA, DPH3, UBE2Q2P16, DDX47, MCM4, FBL, CPSF2, BUB1B, ACTL6A, ANKLE2, TBCB, XAB2, SPTLC1, MRPL23, NGDN, PI4KB, PSMA3, DTL, ELP4, INCENP, MRPL9, MFN2, MRPL18, MTG2, PSMC2,
SBDS, CTDP1, RARS2, HAUS5, LSG1, RPL30, POLR2D, MRPL28, RNF113A, LSM11, ZNF622, CKAP5, BRD4, SPRTN, ZNG1B, ATP5F1A, GCSH, MPHOSPH10, AATF, METTL1, XRN2, AURKB, DMAP1, U2AF1, SNRPD2,
COA5, MRPS26, ZBTB35, ZPR1, SAMM50, CCNA2, CTAGE9, VPS52, RBM22, UBTF, RRP1, LIG3, DDX27, PRORP, RPL27A, CDAN1, TELO2, COQ4, MOCS3, NFS1, RPL34, ORC6, RPL7L1, PSMG4, AAMP,
DNAJC11, METTL3, RPL7A, PSMC5, RFC4, NSA2, ZEB2, MRPL53, RPS5, HECTD1, PRC1, TBC1D3H, CHERP, TRPM7, ELP6, POLR2F, PPP1R15B, SNU13, NKAP, MED14, MRPS34, TEX10, COPS3, TSEN34, RPS20,
SRSF7, KTI12, ARMC7, RPL13A, 729574, COPB1, ERCC3, SMNDC1, VPS13D, KDM8, UQCRFS1, RPA2, PPP1R2, SMC5, MARCHF5, ACIN1, NPLOC4, SDAD1, MED24, NUCLEOLIN, KIF18B, ATP6V0D1, IPO7, OIP5, RANGAP1,
POLR2G, POLR3E, SMARCAL1, ASH2L, ATP5F1C, KDM1A, BUD31, MED13L, PSMD4, POLE3, TUBG1, DSCC1, RPS27A, DDX18, NRBP1, ANP32CP, YAE1, PAFAH1B1, PFN1, CLSPN, BCL2, SCO2, CSE1L, GTPBP6, SLC35B1,
CCND2, KAT8, PSMD8, POLR1E, EIF1AD, WDR25, DARS2, DCTN1, EIF2B1, UBR4, PCID2, PGAM1, RPL24, MRPL46, TTF1, OGT, TAF1C, RPS21, PHB2, RBMX, UBE2I, CCDC86, KMT5A, YME1L1, PIK3CG,
RAD17, TRUB2, ATR, GTF3C4, MRPL4, SLC7A5, TEFM, RPS25, CHMP2A, NOP56, ABCE1, CSTF1, MYBL2, TRAPPC4, AASDHPPT, HERC1, INTS1, PNO1, ATP5MF-PTCD1, PTCD1, H3C15, H3C14, PDSS2, UXS1, MTERF4,
AKIRIN2, CDC23, ZC3H4, NBPF10, MAX, GTF3C5, CHTF8, AARS2, COPA, SRSF3, MED18, EIF3E, SS18L2, AP2M1, ATXN10, MEAF6, SF3A3, SMC4, CDIN1, KMT2A, MCM6, NOC2L, PAICS, TRIAP1, GTF2H1,
COPB2, NRAS, THOC3, MAD2L1, SDHD, TIMM44, PSMA5, PELO, SPTLC2, ZBTB7B, SGF29, SEPTIN7, PSMB7, ATP6V1D, UFL1, ANAPC10, MRPS30, TTK, RPP30, LONP1, GFI1, IRF2BP2, RPS29, PDAP1, H2BC18,
LIPT2, SARS2, TSR1, ANAPC4, NEDD8, RPS19BP1, MIOS, RPL18A, SAP18, DHX36, UBA52, HNRNPK, NFYA, SON, NAA10, HSPD1, SDE2, NIP7, HAPSTR1, PPP2R3C, MRPL39, ERCC4, LETM1, TBL3, EXOSC2,
WDR7, COX15, RPA3, DHX9, RRP12, NCAPD3, TBCE, PPP1R10, TTC1, NOP14, SRF, TAF5, WTAP, SF3B4, TMED2, PRKAR1A, PSMC4, SAP30BP, CENATAC, RFC1, TBCA, ADAR, RCC1L, AFG3L2, RBM28,
MFAP1, MRGBP, NUMA1, CDC27, H2BC15, CINP, NSL1, CNOT3, ACTR8, CDC7, H2AC18, H2AC19, CLTC, TUBA1B, MMS22L, NGLY1, HAUS1, TAF3, MED27, RPL7, ZMAT5, CHORDC1, RINT1, GRWD1, MYH7B,
ITPK1, KRTAP10-6, FANCM, CCNH, HTRA2, PSMD1, USP37, PSMG2, RSL24D1, TRAPPC8, LAIR1, NDUFAB1, RAF1, TNPO1, XRN1, HSPA14, TRAIP, CFAP20, TKT, FAF2, MRPS35, ZBTB17, DHX8, GTF3C2, RPUSD4,
SNAPC3, WDR70, RPS18, SRRM2, U2SURP, BRIX1, KAT5, COX7C, GTF2E2, CLPB, PMPCB, MAU2, MRPL51, VIRMA, EXOSC8, RACGAP1, PRCC, SMARCA5, HIVEP3, ALG14, MICOS13, TUBGCP5, NUDT21, XRCC5, COX10,
RPL27, SART1, ATMIN, NOL10, ATXN1, TRIM52, INO80, MED20, PPIA, TOPBP1, SART3, TMED10, MRPS24, SPDYE6, SUPT6H, URM1, H4C14, H4C15, MRPS2, TRMT6, EXOSC3, MRPS14, UFD1, POP7, RGPD5,
RGPD6, HAUS7, WDR24, ADAT2, TBC1D3G, RMP24, TAF13, PSMD2, CDC5L, DHPS, GADD45GIP1, PPIE, HARS2, CDCA5, SEC63, RCE1, LARS1, PARG, XPO5, CNOT9, SLC25A3, RNMT, SOD1, GNB2, HJURP,
PAM16, RPP38, EFR3A, ISCA2, BRD10, MRPS5, TMEM258, EXOSC1, OPA1, NMT1, EIF2B5, ZNG1A, NBAS, SETD1B, TADA3, SPOUT1, EXOSC5, ARHGAP45, LDB1, COG4, RNF40, IPPK, URB1, MIMS1, NAF1,
ORC1, TRMT5, ACTR2, DBF4, MRPL3, MRPS23, WDR36, DYNLL1, HMGB3, RBM8A, CRACD, ACTR10, FCGR1BP, HNRNPL, LSM4, ATP13A1, NSF, BIRC5, PSMD12, PPWD1, GINS1, NUTF2, PSMD13, BOP1, RMP64,
PTCD3, RTEL1, EIF3H, NCAPG, ACTG2, LSM3, ISG20L2, DHX30, PPAN, PPAN-P2RY11, SUPT16H, REXO1L1P, MRPS15, MED23, RPL26, COG3, LIN52, NDUFA13, RPLP1, EDC4, LMO2, SPI1, TAF10, GATC, RFK,
POLR1G, CUL3, SLC25A51, TRIR, CEP192, NUP88, PCF11, VMA21, PRELID3B, ZMAT2, RPS11, MRPL34, MED21, RPL17, KIF4A, COPS6, SEL1L, TNPO3, UQCRHL, ZFP36L2, IBA57, ENY2, RBBP4, PHLDB3, ROCK2,
CEP131, PSTK, MTIF2, UXT, BCS1L, CSTF3, LIG1, NCBP1, SLC25A19, TUT1, AFF2, COX5A, HIRA, NDUFB11, TIMM23, CCER2, DOT1L, KIF23, GTF3C3, GEMIN4, HSPA13, CWC15, TUFM, FIP1L1, GFM1,
H2BC21, ICE1, UPF3A, PRPF18, MPI, SETSIP, UTP25, MVK, CCDC116, COQ5, POLRMT, SRPRB, FAM86B2, NXF1, IPO13, NPIPB3, PPCS, MSTO1, DGCR8, SRP54, SUGP1, INTS5, CASP8AP2, TAF1B, INTS11,
DICER1, RICTOR, DCTN6, NUP155, E4F1, MCM3AP, KCNJ18, PSMD7, RTCB, AK6, POLD1, MRPS21, RRP9, SETD2, SRPRA, CPSF3, SF3B2, TUBGCP3, YBEY, ICMT, SPTSSA, YEATS4, CENPI, MYT1L, TAF8,
CDK7, ERAL1, MLST8, LAMTOR2, MED22, GNL2, THOC7, IPO11, USP17L21, SIN3A, NIPBL, POLR2H, TRA2B, WDR82, PSMB6, BANF1, POP1, ATRIP, ERCC1, GTF2H4, CWC25, GPKOW, H2BC7, WDR1, SLC3A2,
TGDS, TAF2, ARHGEF35, ODR4, NPIPB6, RPL31, GBF1, H2AC14, MRPL55, VPS53, CTCF, PSMA2, DDX10, PDCD11, BCCIP, CCAR1, AURKAIP1, GTPBP8, PRDM10, RIOK2, TFIP11, NUBP2, TTF2, NDC1, H2BC3,
NBPF1, RPL39L, CHTF18, GNL3, COX6B1, SPC25, VPS45, DDX28, MTBP, STK11, PDCD2, GLE1, NYAP1, PTPN23, MED8, DHX38, PNN, SOX4, NCAPH2, SNF8, ATP5PB, AURKA, NSMCE2, KCMF1, SIGLEC1,
ELP1, CDRT15P3, INTS4, TEN1, MRPL15, AHCTF1, GNL3L, MRPL33, TAF1, WARS2, METTL14, TAF1D, DPY30, RTF1, SEC62, GRK1, MRPL16, NPIPB9, GOLGA8R, SPDYE5, ELOC, SNRNP35, THG1L, WDR73, TMEM259,
ALDOA, CCDC59, OXSM, EMC1, RCBTB1, CDC6, GEMIN8, DCAF7, MRPS18A, RAD51C, INTS8, MRPL40, NAPA, LEO1, NSMCE4A, RPL4, NBPF12, SETDB1, ADRM1, EFL1, NOL12, SNRPC, LRPPRC, H2BC4, TCP1,
HYPK, NUS1, GSS, ORC4, RNF126, SNAPC1, HNRNPA1L2, PMF1-BGLAP, PPA1, RILPL2, ZC3H18, EIF5AL1, GOLGA6A, SSRP1, H2BC5, ISCA1, MAPKAP1, KIF14, ELL, MRPL24, HNRNPA2B1, LIPT1, HTATSF1, CENPB, IPMK,
MTOR, XRCC6, PAXBP1, VMP1, NR2C2AP, SRRM1, TIMM22, PICALM, MTREX, FANCD2, PTMA, SSBP1, CRELD1, ZNF574, MRPL58, FGD5, GPX4, YJU2, FBXO5, NMD3, SETD1A, SMG6, UBE2L3, GTF2F2, NRDC,
RPAP2, ZNF830, RPLP2, SECISBP2, ST20, HNRNPC, STN1, SMG8, ISY1-RAB43, MRPL11, NUP98, ISY1, UBA2, FANCI, PRPF3, MT1X, MYRIP, ARPC4, DCTN2, MAT2A, ATP5MG, GABPB1, RNH1, CDC25B, NOTCH2NLA,
MRTO4, ALG11, DDX52, DRAP1, BRPF1, PMM2, ACLY, EP400, NDUFAF3, GINS4, SRRT, PLA2G4E, FASTKD5, H2AZ1, NUP54, GOLGA8J, VHL, MRPS18C, CENPW, TRMT1, HAUS4, CNOT2, CTR9, PARS2, RPP40,
STRN, ABT1, EIF3J, HIC2, MEX3C, RCOR1, TSFM, ARIH1, EIF4G2, RBSN, PNKP, COPS4, UNC119B, CDC26, CENPK, PDCD7, CHAF1B, COX7B, YLPM1, TCEAL4, POT1, SRCAP, KIAA1614, MRPL13, POLR2E,
ZFTA, RRN3, SRP14, COX11, TRIM73, XYLT2, SLU7, NOP9, CITED2, PBXIP1, HGS, DDB1, ZCRB1, TIMM29, PUS3, SRP72, SLC4A1, EHMT1, MRPL45, DDX55, ERH, FDX2, STIP1, PPP1R11, RPIA,
CTU1, CACNA1S, LMNA, SRP19, MAGOH, EXTL1, KRR1, NBPF11, PSMD6, ATP5PO, KAT7, RPN2, SYMPK, GOSR2, PGGT1B, NFE2L1, USPL1, BCL2L1, LSM6, NAA20, TACC3, IGBP1, ERICH6B, ANLN, MTRF1L,
RPL19, POLR3B, MRPS7, FOXD4L1, PSMG1, BRD9, CRAMP1, CTNNBL1, GON4L, PRPF40B, ZBED2, FXN, NPIPA3, AUP1, COG8, H1-3, ACACA, GFM2, OXA1L, SAMD4B, SDHC, EXOC4, RPAIN, SPRY2, NEFM,
MRPL52, VPS29, PSMA4, ATP5MF, EIF3M, GOLGA6D, TRAPPC3, POLE4, ANKRD11, KRTAP21-1, MRPL48, RNASEH2A, PEX26, RBBP5, UNC45A, KRTAP4-11, POP4, ZNF367, TAF1A, AGAP6, LRWD1, CLEC11A, SP1, C9orf78, NIFK,
HAUS8, EBNA1BP2, EIF1, GPN1, SNRNP70, PSMC6, TPX2, BUD13, DPM3, MTRNR2L8, ZNF219, ALYREF, HNRNPA3, PISD, COQ2, CCNK, PRKRIP1, ESS2, NELFCD, NOL11, LAD1, MEPCE, EXOC2, PFDN2, RPL28,
LINC03124, MALSU1, RTF2, DCTN3, CCDC71L, CDC37, VEZT, C1QBP, NCOR2, PDRG1, ELP2, METAP2, ZNF541, FAM20A, AGAP4, MRPL10, METTL17, SOCS7, TFPT, RECQL4, ACAD9, FAM43B, SNRNP40, TFAM, PCBP2,
THOC5, ACTR5, SEC61B, PABPN1L, KRTAP4-8, ACTR3, H2AC13, NDUFAF5, ARPC2, RSL1D1, TUBB3, CCR10, MNAT1, YKT6, GGA3, NDUFA2, ZNF407, YBX1, UTP11, SEC16A, NBPF15, NAA50, CDC42EP4, GGTLC2, EP300,
MIS18BP1, POLR3D, MX1, NELFA, SNRNP48, DLD, PSMB2, PKMYT1, DLST, SNRPB, USP17L12, DNAAF10, ADGRB2, FOXG1, YY1, NOPCHAP1, CDH24, ATXN2L, NDUFS2, ILF2, MTCL3, TOMM20, TSEN2, COA3, EPS8L3,
H2AC20, XRCC2, TFAP4, MRPL14, ZC3H3, AAAS, RHEB, SCRIB, C19orf53, RBBP8, ZC3H8, CEP43, MBD3L3, SKP1, TNNT2, GGPS1, GOLGA6L9, INTS2, PABPC1, RBBP6, TRIM44, GAK, UBE2T, CENPC, NUP153,
FLCN, SKIC2, TRMT10C, CNOT1, TOP3A, TRIT1, TUBGCP6, RANBP3, TRIM41, NOC3L, TRIP12, UBB, ZNHIT3, EIF3A, H3-3A, PITRM1, RAI1, RPE, SEH1L, LSM7, PPP4R2, PTPN6, REV3L, KANSL2, FNTA,
RPF2, ARHGAP33, PRMT7, MED10, MRPL27, RPP14, CLUH, GJB2, MRPL42, DENND2A, RUMY3, MRPL47, BAZ1B, CHAMP1, CENPN, COQ6, CUL2, NDUFB7, UBE2G2, FCF1, LENG1, SNX33, CDK5RAP3, DDX17, DPH3P1,
DPH5, MNT, NAA30, SMCHD1, ZNF22, CNTROB, KCTD5, MRPL12, SPCS2, TRIM74, NUTM2B, BRF1, DCLRE1B, DPH1, VPS72, PPP1R9B, OTUD5, FAM163B, MED15, DDX24, PABIR1, PI4KA, PPP1R8, TXN, CMTR1,
IRS2, ARF4, ZMIZ1, EMC2, COX5B, NUF2, SMR3A, SF3B1, ZNF236, ATXN7L1, LIN9, SLC25A26, BAZ2A, ERCC6, H2BC14, DDX6, NUP107, ALG12, DDX41, DNAJC3, RIOK1, TP53TG3C, UQCR10, ART5, BAP1,
CTBP1, LSM5, TP53TG3, TP53TG3B, ALDH18A1, NDUFB8, FASN, CEP55, CUX2, DR1, TSLIG3B, H2BC9, ABCA3, LINC00452, CUL7, NUDT4, RNF121, BAGE, BAGE4, BAGE5, MED7, TAF15, ADAMTSL5, TMEM131, PRPF39,
DHX16, SNRPA, ZNF598, ARID3C, SMC6, CWC22, HIGD1A, SRP68, MRPS12, NSUN4, PILRA, HEMK2, CALD1, ERCC6L, IRX6, SYT8, ARID1A, TCERG1, HAUS3, BTAF1, DROSHA, NAE1, ZACN, SPCS3, ZFC3H1,
CABIN1, CFDP1, DPH2, NDUFB10, MED28, SENP6, RTL10, DPH6, NDUFV1, OTOF, EIF4E, SRGAP2B, SRGAP2C, AKT1, SOX12, SYNCRIP, CEP68, GTF2E1, MFSD12, USP8, DDRGK1, SIAH3, CD22, CMPK1, BICRA,
PRPF38A, SRFBP1, ATP5PF, ATAD5, ATP6V1H, PRAMEF5, PSMD9, TMEM209, H4C11, H4C12, ILF3, TGS1, C14orf93, INAVA, CHEK1, PNMA1, AKR1A1, SPTBN5, DNTTIP2, PDS5A, SPNS2, CRNKL1, HNRNPA1, GLP2R, CCDC12,
GNB1, MBD3L4, PUS7, DNAH10, GOLGA7, MCOLN1, KATNB1, RASA3, MYL12B, CERS2, NARS2, SLC41A1, TIMCC, NELFE, TERF2IP, ANKRD17, BNIP1, CDYL, NOLC1, MIS18A, ATP6V1G1, RUBCN, LCP1, CRCP, PRR19,
TPRKB, MLLT6, NDUFB4, UBR5, VPS51, BRIP1, SNRPA1, TARDBP, DACH1, HRC, ELOB, CHGB, KRTAP10-8, PNPT1, PPP2CA, TAS1R3, GOLGA6L6, CEP85, MRPL32, SFPQ, CTAGE15, GEMIN6, PPP1R7, RDH8, ZNF205,
AGT, DIAPH3, CFAP184, GPI, WIPF1, ZFYVE27, DSN1, PCM1, MOB4, PPFIA4, DNAJC2, EXOC6, FER1L5, FLT3, ATG2A, NPIPB5, SMTN, NOL7, SUB1, HSD11B1L, SURF6, TAF7, MCRS1, PPIAL4E, PPIAL4F,
SCYL1, ATG9B, TTYH1, VPS16, MANF, RBM26, SLC4A7, TRIM49D2, NEDD1, TFR2, ADAM22, CXCL1, GPATCH1, MARVELD3, PDSS1, POLR2K, PPP1R13L, SCFD1, CHCHD3, KANSL3, RNASEH2B, TOMM40, SCAP, EEF1G, PTPA,
THOC1, RBFA, UTP15, PRR20A, PRR20B, PRR20C, PRR20D, PRR20E, SNUPN, TUBB8, DUX4L8, FBXO41, MROH7, SLITRK5, TEF, EXOC8, FAM25BP, FAM25G, C19orf84, CDK12, FTH1, MRPL19, SRRD, ABHD13, IMMT,
PRAMEF19, PSMB1, USP35, VPS33A, FKBPL, GLRX3, GOLGA6B, RTTN, ATP5ME, POU2F2, SCUBE1, VASN, ASCC3, GEMIN2, MMGT1, PRR12, DDX59, COX20, BASP1, CARNMT1, WHRN, EGLN2, PAF1, SERPINA5, BAG6,
PLK4, PRAMEF17, PSMF1, SUPT4H1, NLRP2, POMP, OAZ1, DYNC1I2, LMO7, POLD3, SACS, TNNT1, COX16, GPHRB, NUP58, SLC6A2, SMARCD1, SNRNP27, STAG3, TBC1D17, ACTL6B, H3C2, KRTAP4-5, NPAT, USP7,
TFB2M, KDM2B, NBPF14, NDUFA1, SRSF10, THAP11, TRMT2A, MLXIP, CBLB, CRLS1, SLC38A7, ACTR6, MTF1, ZNHIT6, REXO1, VPS18, BLM, CANX, TAF12, PABPN1, MYCBP2, ATPAF2, DHX35, NAA15, POLR3GL,
CLPTM1, FAM86B1, MRPL2, RPF1, TUBGCP4, XRCC1, ODAD1, FANCG, PHAX, AMHR2, EIF3F, SREBF2, IL4I1, ZNF316, ZRSR2, ADAT3, CDC34, NAA35, AP2S1, BTF3, IRF8, PTGER1, PEX5, PUS1, UVSSA,
VPS54, ATP1A2, ELAVL1, SUGT1, MCAT, NDUFB6, TRNAU1AP, COG2, GSE1, IGFN1, PRP4K, PDE4DIP, PCP2, CASZ1, MED9, SCO1, TRIM49D1, CUX1, GOLGA6C, 654348, F8A1, F8A2, F8A3, UVRAG, ZFYVE21,
AKT1S1, SCGB1C1, TOMM70, CFC1, MCF2L, POTEE, FMNL2, NGRN, CGNL1, PDPK1, RPRD1B, LSM12, LYRM4, GET3, MRPS9, GIGYF2, CPSF4, FH, CENPV, CCDC180, GABPA, RANBP2, UNC50, CSNK1A1, SYF2,
CIAPIN1, GPC2, PPARGC1B, STRAP, ZIC2, ACRBP, NUBPL, NUFIP1, FOXD4L4, SRRM3, TPR, 401940, SLC9D1, KRTAP2-3, SPATA31A3, ERVW-1, SCAF4, CTAGE6, COA6, FAM25A, CFAP300, TMEM130, CENPH, GTF2F1, MRPS28,
CMYA5, EIF4B, MRPL49, ZNF816-ZNF321P, FBXO42, NOL8, ORC2, DNAJB2, KRTAP2-1, KRTAP2-2, SERF1A, SERF1B, UBAC2, LYL1, H2BC17, MYH4, SMG9, FBRS, ERCC5, ZNF335, HK2, NFYC, TRIM21, TRIP4, CHD8,
TINF2, EFNA2, H2AJ, CHGA, MYL12A, SUDS3, MRPS33, YWHAG, CIT, HSP90AB1, MATK, RAC2, EPN1, ADAM33, FAM32A, TIPRL, ZMYND8, FDX1, PREX1, PRKRA, RPL22, TLE3, AFF1, R3HCC1, RAD50,
SNX15, SPATA31A5, USP17L19, CACNA1A, EXO1, ING1, PCLO, TRIM28

Cells: P31/FUJ (Lymphoma or Leukaemia Cell Line)
Setup: Timecourse, 14 Doublings
Phenotype: cell proliferation
